CPC006 A549 24H-l-690,488-10.0
Homo sapiens, Enrichr library LINCS L1000 Chem Pert

Set type: genes differentially expressed after treatment with a drug or compound
Resource: https://clue.io/

Up-regulated or higher (64):
- LINC01565 (long independently transcribed non-coding RNA 1565)
- CD40 (CD40 molecule)
- BTBD2 (BTB domain containing 2)
- ASB4 (ankyrin repeat and SOCS box containing 4)
- CYP2J2 (cytochrome P450 family 2 subfamily J member 2)
- PPP1CA (protein phosphatase 1 catalytic subunit alpha)
- ACLY (ATP citrate lyase)
- PLS1 (plastin 1)
- ARID5A (AT-rich interaction domain 5A)
- RFC2 (replication factor C subunit 2)
- AKR1B1 (aldo-keto reductase family 1 member B)
- STEAP1B (STEAP family member 1B)
- KDM4C (lysine demethylase 4C)
- APOE (apolipoprotein E)
- PTMA (prothymosin alpha)
- HCRTR2 (hypocretin receptor 2)
- CCDC144A (coiled-coil domain containing 144A)
- ALDH7A1 (aldehyde dehydrogenase 7 family member A1)
- CD24 (CD24 molecule)
- ARID5B (AT-rich interaction domain 5B)
- CCL18 (C-C motif chemokine ligand 18)
- SNCA (synuclein alpha)
- TBC1D1 (TBC1 domain family member 1)
- CRTC1 (CREB regulated transcription coactivator 1)
- UBQLN2 (ubiquilin 2)
- ZNF768 (zinc finger protein 768)
- HUS1 (HUS1 checkpoint clamp component)
- CCDC25 (coiled-coil domain containing 25)
- ESR1 (estrogen receptor 1)
- MSX1 (msh homeobox 1)
- MNAT1 (MNAT1 component of CDK activating kinase)
- AREG (amphiregulin)
- ERAP1 (endoplasmic reticulum aminopeptidase 1)
- TRIM13 (tripartite motif containing 13)
- HEY1 (hes related family bHLH transcription factor with YRPW motif 1)
- HUNK (hormonally up-regulated Neu-associated kinase)
- GRID2 (glutamate ionotropic receptor delta type subunit 2)
- JUN (Jun proto-oncogene, AP-1 transcription factor subunit)
- GLS (glutaminase)
- C5 (complement C5)
- FOS (Fos proto-oncogene, AP-1 transcription factor subunit)
- IKBKB (inhibitor of nuclear factor kappa B kinase subunit beta)
- CDC23 (cell division cycle 23)
- CEP83 (centrosomal protein 83)
- STX1A (syntaxin 1A)
- IL21R (interleukin 21 receptor)
- SLC5A6 (solute carrier family 5 member 6)
- ASRGL1 (asparaginase and isoaspartyl peptidase 1)
- GFPT1 (glutamine--fructose-6-phosphate transaminase 1)
- AASDHPPT (aminoadipate-semialdehyde dehydrogenase-phosphopantetheinyl transferase)
- NPAS2 (neuronal PAS domain protein 2)
- EPN2 (epsin 2)
- CTBS (chitobiase)
- COLGALT2 (collagen beta(1-O)galactosyltransferase 2)
- CDH3 (cadherin 3)
- CROCC (ciliary rootlet coiled-coil, rootletin)
- PRKAG2 (protein kinase AMP-activated non-catalytic subunit gamma 2)
- C11orf71 (chromosome 11 open reading frame 71)
- IL16 (interleukin 16)
- AMPD3 (adenosine monophosphate deaminase 3)
- PPP1CC (protein phosphatase 1 catalytic subunit gamma)
- CDHR1 (cadherin related family member 1)
- ALMS1 (ALMS1 centrosome and basal body associated protein)
- AAMDC (adipogenesis associated Mth938 domain containing)

Down-regulated or lower (72):
- CAMSAP2 (calmodulin regulated spectrin associated protein family member 2)
- DLGAP1 (DLG associated protein 1)
- NOS3 (nitric oxide synthase 3)
- ACKR4 (atypical chemokine receptor 4)
- ATP6V1C1 (ATPase H+ transporting V1 subunit C1)
- NRF1 (nuclear respiratory factor 1)
- TFDP1 (transcription factor Dp-1)
- GPATCH3 (G-patch domain containing 3)
- CISD1 (CDGSH iron sulfur domain 1)
- NR0B1 (nuclear receptor subfamily 0 group B member 1)
- NPEPL1 (aminopeptidase like 1)
- AMBN (ameloblastin)
- AMPD2 (adenosine monophosphate deaminase 2)
- NR0B2 (nuclear receptor subfamily 0 group B member 2)
- OR10J1 (olfactory receptor family 10 subfamily J member 1)
- EIF1AX (eukaryotic translation initiation factor 1A X-linked)
- DUSP3 (dual specificity phosphatase 3)
- DHRS9 (dehydrogenase/reductase 9)
- APOA1 (apolipoprotein A1)
- PLEKHH3 (pleckstrin homology, MyTH4 and FERM domain containing H3)
- DNAJC1 (DnaJ heat shock protein family (Hsp40) member C1)
- CFLAR (CASP8 and FADD like apoptosis regulator)
- HACD3 (3-hydroxyacyl-CoA dehydratase 3)
- CALU (calumenin)
- DBI (diazepam binding inhibitor, acyl-CoA binding protein)
- POP4 (POP4 ribonuclease P/MRP subunit)
- CENPC (centromere protein C)
- TIPRL (TOR signaling pathway regulator)
- ADGRB1 (adhesion G protein-coupled receptor B1)
- GOLGA2 (golgin A2)
- EGFR (epidermal growth factor receptor)
- APOOL (apolipoprotein O like)
- DPY19L2P2 (DPY19L2 pseudogene 2)
- RALB (RAS like proto-oncogene B)
- NOL7 (nucleolar protein 7)
- CHML (CHM like Rab escort protein)
- DEGS1 (delta 4-desaturase, sphingolipid 1)
- CDKN2D (cyclin dependent kinase inhibitor 2D)
- LPGAT1 (lysophosphatidylglycerol acyltransferase 1)
- PTPN21 (protein tyrosine phosphatase non-receptor type 21)
- EFCAB11 (EF-hand calcium binding domain 11)
- GLRX (glutaredoxin)
- NALF2 (NALCN channel auxiliary factor 2)
- GPRASP3 (G protein-coupled receptor associated sorting protein family member 3)
- EML3 (EMAP like 3)
- AAK1 (AP2 associated kinase 1)
- FAM120A (family with sequence similarity 120 member A)
- CCNC (cyclin C)
- BAX (BCL2 associated X, apoptosis regulator)
- KNOP1 (lysine rich nucleolar protein 1)
- CNGB3 (cyclic nucleotide gated channel subunit beta 3)
- AGPAT4 (1-acylglycerol-3-phosphate O-acyltransferase 4)
- BABAM2 (BRISC and BRCA1 A complex member 2)
- FZD2 (frizzled class receptor 2)
- NTRK2 (neurotrophic receptor tyrosine kinase 2)
- PAXBP1 (PAX3 and PAX7 binding protein 1)
- RECK (reversion inducing cysteine rich protein with kazal motifs)
- CPM (carboxypeptidase M)
- PTPRF (protein tyrosine phosphatase receptor type F)
- EPAS1 (endothelial PAS domain protein 1)
- LHX1 (LIM homeobox 1)
- BAHD1 (bromo adjacent homology domain containing 1)
- ACSL5 (acyl-CoA synthetase long chain family member 5)
- CCHCR1 (coiled-coil alpha-helical rod protein 1)
- AGPAT3 (1-acylglycerol-3-phosphate O-acyltransferase 3)
- DAXX (death domain associated protein)
- GRM1 (glutamate metabotropic receptor 1)
- C6orf62 (chromosome 6 open reading frame 62)
- DDX4 (DEAD-box helicase 4)
- FMO2 (flavin containing dimethylaniline monoxygenase 2)
- USP6NL (USP6 N-terminal like)
- NRBP1 (nuclear receptor binding protein 1)
